Transcriptional Responses Children Sickle GSE139912 1
Homo sapiens, Enrichr library RNAseq Automatic GEO Signatures Human

Study: GSE139912
Set type: genes differentially expressed between conditions of a GEO RNA-seq study

Up-regulated or higher (250):
ABC7-481722F1.1, AC011380.8, ACAA1, ACSL1, ADAM8, ADAP1, ADGRE1, ADM, AFG2B, AGPAT2, AGTRAP, ALDH3B1, ANKRD13D, ANXA3, AP5B1, AP5Z1, APOBEC3A, ARHGAP27, ARRDC1, ASGR1, B3GNT8, B4GALT5, BASP1, BAX, BCL3,
BEST1, BIN3, BRI3, BTNL8, C5AR2, CALML4, CARD9, CARS1, CASP4, CASP5, CCDC71L, CCDC9, CD300A, CEACAM3, CEBPA, CEBPB, CEBPD, CEP19, CHIT1, CHKB, CIMAP1B, CKAP4, CLEC7A, COQ8B, CRADD,
CSNK1G2, CSRNP1, CTD-3088G3.8, CWC25, CYTH2, CYTH4, DDAH2, DEDD2, DHRS13, DHX34, DNAJC25-GNG10, DNAJC5, DNTTIP1, DOK1, EFHD2, EHBP1L1, EXOC3L1, F12, FAM174B, FBXL19, FCAR, FCGR1A, FES, FFAR2, FGR,
FO538757.1, FOS, FPR2, FRAT1, FRAT2, FSTL3, FUT7, GADD45B, GALK1, GDI1, GGT1, GLRX, GLT1D1, GNA15, GPR108, GPR27, GSDMD, HCAR2, HCAR3, HCK, HK3, HLX, HOMER3, HSPA1A, HSPA1B,
HSPA6, IER2, IER5L, IL1B, INAFM1, IQCE, IRF2BPL, IRF7, IRF9, ITGA7, ITPKC, JAML, JDP2, JMJD6, JUNB, KCNJ15, KLHDC8B, KREMEN1, LIMK2, LMO2, LMTK1, LONRF1, LRRC4, LTB4R, MAEA,
MAPK14, MAPK3, MARCKS, MEFV, METRNL, MKNK1, MPPE1, MSRB1, MTX1, MVP, MXD3, MYBPC3, MYL5, NADK, NAGK, NAIF1, NCF1B, NCF4, NFKB2, NFKBIB, NFKBIZ, NIBAN2, NIT1, NQO2, NR1H2,
OGFR, OPLAH, ORAI3, OSCAR, OSM, P2RX4, PARP10, PBX2, PFKFB4, PGGHG, PGS1, PHF23, PIM3, PLAUR, PLIN3, PLIN5, PPCDC, PPM1M, PPP1R15A, PPP1R26, PROK2, PSTPIP1, PTGER2, QSOX1, RAB24,
RAB33B, RAB43, RELT, RENBP, RETN, RGL2, RGL4, RGS14, RGS19, RILPL2, RNASEL, RNF31, RP11-211G3.2, RP11-358L22.2, RPUSD1, RTN2, SAT1, SBNO2, SCO2, SECTM1, SERTAD1, SIRT7, SLC11A1, SLC12A9, SLC15A3,
SLC16A3, SLC16A5, SLC27A3, SLC37A3, SLC39A1, SLC49A3, SLC67A1, SLPI, SOCS3, SOWAHD, SPATA2L, SRA1, SSH3, ST3GAL4, STAB1, STX10, STX4, TAS2R40, TBC1D2B, TBKBP1, TBXAS1, TCIRG1, TECPR2, THBS3, THEMIS2,
TLR2, TMEM45B, TNFRSF10B, TNFRSF10C, TNFRSF12A, TNFSF13B, TOM1, TOR1B, TSEN34, TYK2, TYMP, UBE2D1, UBTD1, UNC5A, UNC93B1, UPP1, VASP, VEGFA, VPS9D1, WRAP73, ZBTB47, ZBTB7B, ZC3H12A, ZNF746, ZNF787

Down-regulated or lower (250):
ABLIM1, AC002400.1, AC003989.4, AC159540.14, ACVR1, ADAM28, ADK, ADNP, AF131215.1, AFAP1L2, AFF3, AKAP11, AKAP5, ALG10B, ANGPTL1, ANKAR, ANKRD36, ANKRD36C, ANKS6, ARHGAP32, ASAP2, ATIC, ATOSA, ATR, BACH2,
BANK1, BBS2, BCL11A, BEND4, BICD1, BLNK, BTLA, CAMK2D, CARMIL1, CBLB, CCDC141, CCND2, CCSER2, CD79A, CEP290, CHIC1, CHML, CLEC2D, CNOT6L, CNTNAP2, COBLL1, COL10A1, COL19A1, COL4A4, CPSF6,
CR2, CTCF, CTHRC1P1, DCAF13P3, DGKE, DIMT1, DIPK1A, DOCK10, DOK6, DOP1A, DROSHA, E2F5, EBF1, ELK4, ERCC8, ETS1, FAM117B, FAM135A, FBXO32, FCMR, FCRL3, FGF7, FKBP7, FKTN, FOXJ3,
FOXO1, FUT8, GEN1, GNPDA2, GNRHR, GPR174, HEATR1, HNRNPD, HTR2B, ICE1, IKZF2, IKZF3, IL24, IPO5, IRF4, ITGB3BP, KCNAB1, KICS2, KIF2A, KLF12, KRR1, LMO7, LRBA, LRCH1, LRPPRC,
LUC7L2, MAGED1, MAP2K5, MAP3K4, MBLAC2, MBTPS2, MDN1, MOB3B, MRTFB, MTFR1, MTND5P5, MTX3, MYCBP2, MYEF2, MYO9A, N4BP2, NAA25, NAA35, NAP1L1, NBEA, NEMP2, NFATC2, NFIA, NIPA1, NKRF,
NOMO1, NR2C1, NT5DC1, OTUD4, PAQR8, PAWR, PCDH9, PDZK1, PHF10, PHF14, PHTF2, PLEKHG1, PPP2R5E, PREP, PREPL, PRKDC, PSD3, PTPN2P1, PTPRK, PURA, RAB30, RAD50, RALGAPA1, RASGRP1, RBBP4,
RBBP6, RCAN3, RFX7, RNMT, RORA, RP11-1023L17.1, RP11-1264N5.1, RP11-220I1.4, RP11-226E21.4, RP11-22B10.3, RP11-231N9.1, RP11-277I20.3, RP11-366M4.11, RP11-496H1.1, RTKN2, SACS, SATB1, SCAI, SELENOI, SETBP1, SHPRH, SKAP1, SLAMF6, SLC12A2, SLC25A36,
SLC38A1, SLC4A7, SLC60A1, SMARCAD1, SPEF2, SREK1, ST6GAL1, STK39, SYNCRIP, SYNRG, TARBP1, TAS2R12P, TAS2R13, TAS2R14, TAS2R19, TAS2R20, TAS2R30, TAS2R43, TAS2R50, TAS2R64P, TCF4, TCTN3, TESPA1, TET1, TGFB2,
THUMPD3, TLK1, TRAF5, TRAJ31, TRAJ8, TRMT13, TSLIG3B, TTC3, TTC39B, TUT4, UBA5, USP13, UTP20, VPS13C, WDR7, XPA, XPO4, XPO5, YLPM1, YTHDC2, YY2, ZBTB20, ZDHHC21, ZKSCAN8, ZMAT3,
ZNF138, ZNF141, ZNF175, ZNF248, ZNF30, ZNF41, ZNF460, ZNF461, ZNF507, ZNF532, ZNF559, ZNF573, ZNF607, ZNF678, ZNF706, ZNF717, ZNF721, ZNF736, ZNF780B, ZNF805, ZNF827, ZNF83, ZNF84, ZNF846, ZNF91
